CPC002 VCAP 24H-testosterone propionate-10.0
Homo sapiens, Enrichr library LINCS L1000 Chem Pert

Set type: genes differentially expressed after treatment with a drug or compound
Resource: https://clue.io/

Up-regulated or higher (119):
AAGAB, AAK1, ACSBG1, ACTL7B, ADCYAP1, ADGRG1, ADH5, ADO, ADRA1A, AMDHD2, ANP32A, APBB2, APOB, APOE, ARFGAP2, ARFIP1, ARHGAP35, ARHGEF3, ARID5B, ASMT, ASPN, ATF7IP, ATN1, ATP11B, ATP2A2,
ATP2B1, ATP2B4, ATP2C1, ATRX, AZI2, BABAM2, BAIAP2, BAZ2A, BBX, BTG3, C11orf71, C5, CALD1, CASP6, CCDC144A, CCL18, CCNA2, CCR1, CD74, CD93, CDC14A, CDKN1C, CEBPD, CENPS, CFH,
CGGBP1, CIB2, CLCNKB, CLEC16A, COL6A3, CRB1, CSNK2A1, CST8, CTDSP2, DCTN5, DDB1, DDIT4, DMPK, DNAJB4, DNMT3L, DNPEP, DOCK2, DPM2, DYNLL1, ECD, EDEM3, EPB41L2, EPN2, ERG, EZH1,
FAM184A, FBXO11, FN1, FYN, GAPDH, GATA4, GLP1R, GRM8, HACL2, HCRTR2, HEMK1, HEXA, HLA-DOB, HLF, HMGA2, HSD17B6, HTRA1, IFNAR1, IL17RC, INF2, JPT2, KLF9, LAP3, MARS1, ME2,
MNAT1, MOG, NEUROG3, NOL3, NUP210, P2RY13, PDLIM4, PKIG, PLS1, PRCP, PRKAG2, PTPN2, PUDP, RAB11B, REX1BD, TLX2, WSB1, ZNF451, ZWILCH

Down-regulated or lower (183):
TOR1A, EIF4EBP1, PPWD1, MYL9, REEP4, ASNS, CALU, HS6ST1, GTPBP4, SMNDC1, DSP, AMBRA1, AKT1, MACF1, AKIRIN1, CD164, PRR5, ADM, BCL6, AMH, FTSJ1, AEBP1, HLA-DPA1, CDKN2D, EIF3K,
ADAMTS7, IFFO1, NR0B1, CDC16, GRK3, PPFIBP2, TGFBR2, ADAM22, CNOT4, ZZEF1, RAD9A, GRID2, ABHD2, IKBKE, GUCY1A2, KIF14, GABRG2, ATP6V0A1, REEP5, HNRNPL, AP1S1, GYG2, ASS1, ARL4A, UBE3B,
ARHGAP26, NFIB, ZNF821, IL27RA, ADGRE3, BTF3P11, ASRGL1, MMP19, CLK4, ARL1, CD3E, CRK, AKR1C1, DLEC1, ATP6V0A2, ASTN1, GAS7, PLEKHH3, NOS2, ZYX, ARAP3, ELK4, GM2A, IL1B, EGFR,
CNGB3, EFCAB14, LHX1, DLGAP1, ANO10, DPY19L2P2, GK, NR5A2, EXOSC4, CIAO3, GALR3, ATP8B2, FXYD7, TSLIG2, SMAD3, ANXA2P3, ZSCAN12, CCNH, RECK, PIP4K2B, HGF, DCAKD, TRAM2, BEX4, NUS1P3,
TFCP2, RASA1, HTR3A, DEGS1, NR4A3, NOLC1, PRDM16, NPAS2, H2AC4, TEAD3, HMGCS1, C7, KCNK7, SPTAN1, PPIA, PRKACA, GPX7, IDS, RRP12, ADRB2, LAGE3, TRAPPC13, NENF, WASF3, COX5B,
MISP, NR0B2, RPA1, KAT8, C6orf62, ALDH18A1, ZNF232, ANGPTL4, RADX, GNL3L, PAFAH1B3, SLF2, CAPZB, CD47, NALF2, EED, ADH1B, HPCA, SHB, PKLR, FOLH1, DUSP3, BTN3A1, PTPN21, PPIG,
GFPT1, ECPAS, TDRD3, FERMT2, HLA-DRA, GDF2, PSME2, COL4A6, ILK, PSMG1, TAF6, ZSCAN16, BACH1, CPOX, CHD9, CHRNA4, CRISP3, GAS6, ATP2B2, RPL39L, GNAI1, GP9, CCPG1, GMDS, NRAS,
CD33, STAT5B, CPLANE1, LINC00652, CES3, ACTR5, PTPRC, COA1
